Istaroxime
Homo sapiens, Enrichr library LINCS L1000 Chem Pert Consensus Sigs

Set type: genes differentially expressed after treatment with a drug or compound
Resource: https://maayanlab.cloud/sigcom-lincs/#/Download

Up-regulated or higher (245):
ACTN1, ACTN2, ADAMTS1, ADGRE5, AFF4, AGR2, AKAP12, ALCAM, ALDH1A3, ALDH3A1, ANO1, ANXA5, AP1S2, APBB2, APOLD1, AREG, ASCL1, ATF3, ATF7IP, ATP6V1D, BCL2A1, BCL6, BRD2, C1QBP, C3,
C5AR1, CAP2, CARMIL1, CCL19, CCL2, CCNB1, CD14, CD2, CDC20, CDC42, CDH2, CDK2, CENPE, CENPF, CFAP20, CIAO3, CKS2, CLEC11A, CLU, CNN1, COG7, COL15A1, CORO1C, CPVL, CRIP1,
CRIP2, CRK, CST3, CSTA, CXCL1, CXCL12, CXCL2, CXCL3, CXCL5, CXCL8, CYCS, CYP1A1, DAZAP2, DCBLD2, DDX10, DHRS3, DIMT1, DIO2, DLD, DLST, DNAJC7, DPT, DRC9, DUSP3, EDNRB,
EGR1, EIF4A3, EIF5A, ELL2, ERGIC3, F13A1, FAM171A1, FCN1, FGF13, FHL1, FOS, FOSB, FUCA1, FYB1, GDE1, GEM, GLIPR1, GLUL, GNA13, GOLT1B, GPM6B, GPRC5A, HACD1, HES1, HEY1,
HMGCS1, ID2, ID3, IGFBP5, IL6, IL6ST, INSR, IRF8, ISG20, JMJD6, JUN, JUNB, KCNJ8, KHDRBS3, KIAA0753, KIF20A, KLF4, KLF6, KLF9, KLHL24, KRT13, KRT18, KYNU, LIPG, LMNB1,
LMO4, LRRC59, LTF, LYZ, MAFB, MAMLD1, MCL1, METRN, MGP, MKI67, MLF1, MPO, MSX1, MYB, NCALD, NDRG2, NEBL, NEDD8, NEK2, NFIB, NIP7, NKX3-1, NOLC1, NPM1, NQO1,
NR2F2, OXA1L, PBX1, PDAP1, PDE8B, PEX11A, PHLDA1, PIK3R1, PIP5K1A, PITX1, PLA2G2A, PLEK2, PLIN3, POLE3, PPIF, PPP2CA, PRKCB, PRMT1, PRMT5, PROM1, PTGS2, PTTG1, R3HDM4, RAB4A, RAB5C,
RAD23B, RARRES1, RBP1, RBP4, RDX, RHOB, RNF167, RNFT2, RPP38, RPS26, RRAGD, RSRC2, S100A8, S100A9, SAMHD1, SAT1, SDC2, SELE, SELP, SERPINA3, SERPINB9, SET, SFPQ, SFRP1, SIAH2,
SLC12A2, SLC1A4, SLC24A3, SLC5A6, SLCO1B3, SLN, SLPI, SMAD5, SNAPC1, SORD, SOX9, SPARCL1, SPRR3, SRPRB, SRSF1, STC1, STXBP2, TCN1, TEX10, TF, TFF1, TFF3, THBD, THBS4, TLR4,
TLR5, TNC, TNFAIP3, TPD52L1, TPX2, TSC22D1, TUBB, U2AF1, UBE2C, UBE2G2, UBE2H, UBE2S, UPK1B, UQCRH, ZBTB18, ZBTB38, ZNF207, ZNF91, ZW10, ZYX

Down-regulated or lower (248):
SLC3A1, SPATA20, TES, QPCT, HAT1, HAL, PARP12, SFTPA2, S100PBP, JCHAIN, SLC35E2B, AHNAK2, SULT1C2, PBLD, BPHL, TMEM176A, MYO1D, AHCYL2, GCG, ITSN2, COL5A2, MFNG, MICAL2, GSAP, HPGD,
LPCAT1, NOX4, LPIN2, SDC1, VEGFA, CLC, PTPRE, LGALS2, THBS2, CEMIP, HOXD1, PRUNE2, AKR7A3, MMP11, KLHDC2, PFDN4, ADO, HSPA13, NDRG1, RECK, SPP1, ATF2, TDP2, GREM1, SLC7A9,
GSDMB, VPS13C, ARNT2, CHI3L1, SLC38A10, GPER1, TMEM165, SERPINI1, PPP2R3A, SDC4, CHP2, PIKFYVE, TMX4, LCE2B, CXCL14, PAPSS2, GOLGA8H, DNAJA3, ADGRG2, PWWP3A, OSBPL3, HSD17B2, DPP4, MMP2, TUBB2B,
PCK1, SST, ALDOB, IFITM2, FOLR1, ANXA4, IPO13, STAP1, DOCK9, PLEKHM1, OBSL1, MYO6, SOS2, TENT4A, SNAP25, ZNF83, PMM2, LYPD1, ZBTB20, GLS, AMIGO2, CDH16, PLA2G4A, ITGA3, MINPP1,
SEZ6L2, KLK5, CHAC1, TTC38, SSPN, HSD17B11, AGRN, RORA, SLC4A4, PRKCI, CALML5, IFITM1, FABP1, KL, SCGB1D2, PDGFA, PRR15L, PRDX2, CTSK, PON3, LGR4, ADAM9, PMM1, DDX60, RNASE1,
EXOC1, SOCS2, EIF1AY, PRDX4, APPBP2, ITGAV, ORC1, SUPV3L1, DNAJB6, CLEC2B, MGAM, NRIP1, NVL, HPN, PGRMC2, CHD1L, CBS, LY96, TRIB3, ITPR3, DCLK1, IMPA2, ABHD6, FCGBP, IFNAR1,
RPS6KA2, TNFRSF1A, NCOA2, ACKR4, DEGS1, WASHC4, NEFH, GRAMD1C, PLXNC1, PLXNB2, DENND1B, CDC42BPA, MEST, PNOC, ZFPM2, CASP10, MZB1, CBR4, CD40, IGF2BP3, TNFSF4, KRT20, ACSL5, AMPD3, DDAH1,
NIT1, RXRA, SLC6A8, NSG1, WT1, CLIC5, BCAM, GPNMB, GSTT1, QPRT, PLXND1, RGL1, SOCS1, TNKS, PPOX, INAVA, SV2C, EXT1, GUSB, SEMA3C, RBCK1, FKBP9, TRIO, PTX3, KRT23,
SPARC, RPS4Y1, PXDN, ACSL4, EMX2, CES2, PACSIN2, MAF, ABCA8, COL3A1, SLC12A7, PPFIA1, SPINK1, SUN1, DRAM1, AKR7A2, GIPC2, FTH1, ADD3, CXCL11, WSB1, ZNF395, RNF128, CYFIP2, NINJ2,
TRIM2, RNF19B, MOSPD1, FST, GAS6, DCN, FLG, MFAP2, CRYBG1, CHGB, NELL2, CAPN3, NOTCH1, GGT1, TUBA4A, PIEZO1, CTNND1, LXN, INSIG2, ASS1, ACTA2, HOPX, DSC1
